Organism: Homo sapiens
Source: Harmonizome dataset LINCS L1000 CMAP Chemical Perturbation Consensus Signatures
Set type: small molecule perturbation
Association: gene-small molecule associations by differential expression of gene following small molecule perturbation
Measurement: gene expression by L1000 assay

Increased expression (181):
PODXL, RBL1, WDR82, PSRC1, NHLRC2, MSL1, CDC7, DPPA4, CCDC85B, YLPM1, ANP32A, EMSY, USP49, C1RL, MAGEF1, PPP4R1, HNRNPD, KEAP1, TLL1, GDF3, KIF18B, NANOG, NDUFAF7, PBX1, SMC3,
UBP1, TUBGCP3, IFT140, NAA40, SMCHD1, SH2D4A, SPDL1, KNL1, SMAD6, CDK2AP1, CFAP43, SOCS5, TLE2, CPSF7, TPM4, METRN, TMA16, PTPN12, TWF2, SRRM2, PFN2, PRR16, KLF3-AS1, ASIC1, HCN2,
DDX19A, NCAPG2, NELFB, ACTR8, VEZT, NCAPD2, VHL, CROCCP3, FAM135A, CTDNEP1, KRT7, CFAP68, MAP2K7, ARHGAP35, HNRNPR, PDSS2, NACC2, PPP1R26, C1orf216, RGP1, HTR2C, ZMYM3, RECQL4, CCNF, SOX12,
HAS2, DYM, ICE2, GEMIN4, ZNF334, IGFBP7, POLD3, SBSPON, AGBL3, ENAH, AZF1, GRIK1, INTS5, TBL1Y, FADD, TAS2R10, TACC3, NUCKS1, KCND3, TTI1, SLCO1B3, PIWIL2, NXN, ZNF768, LOXL2,
BICRAL, C2orf68, SPTLC3, PCNP, KCNK3, NMT1, NR2F1, RHOA, AFDN-DT, KANK2, IL12B, TUG1, LRP5L, TMEM80, POTEKP, KCNH6, ZMYM4, TACR1, PPIEL, MRM2, ZNF80, LIN28A, LMNB2, KRTAP5-9, VAPA,
LATS1, LINC01963, USH2A, XRCC2, ACOXL, ZNF257, ZNF613, LOC202181, PPP1R37, TRAPPC11, DEK, CAVIN1, NAA50, MCM3, PLPP2, ADGRL1, ZHX3, C3orf18, RAB9BP1, LRP6, EN1, PLEKHA2, TMEM63A, EXO5, UQCRB,
GOSR1, RASSF8, LDHB, ATXN10, TNFRSF1A, FOXM1, TPM2, NAA15, H2BC11, RNF111, ALDH1L1, PRPF38B, MRPS14, ITGA8, GABRB3, SUGP2, ZNF287, HERC2P3, MUS81, DRD1, TRPC3, PRORP, ARIH2, ADORA1, CEP192,
ZNF214, FANCG, KIFC1, USP5, IBTK, PSME3

Decreased expression (165):
TSC22D3, NFIL3, ISG20, HERPUD1, OSER1, HYOU1, GAS7, LGALS4, BTG1, SPSB1, SPACA9, CRNN, FEM1C, PPP1R15A, KLK13, ARK2N, ATF3, RGCC, SIK1, DYRK3, MUC2, MREG, KLF4, CLTB, DNAJB9,
PDIA4, ERP44, RNF103, KLF6, BACH1, RETREG1, NEFM, CCNT1, CD55, HPGDS, TM4SF5, RAB4B, RADX, RIPK2, RAB40B, ZNF473, HBP1, SYN1, INSIG1, ADAP1, FICD, SLC38A1, DUSP8, SLC19A2, HSPA6,
CHCHD7, SSR4, VRK3, RGS2, MAFB, STX7, RNASET2, TMEM140, COX5B, PNP, PELI1, ZNF365, CETN2, MTSS1, FMO5, SEC61B, ACOT7, SLC1A4, CRYL1, DNAJC6, CHIC2, IRF8, IFI27, CRCT1, TAOK3,
ANXA13, SLURP1, HBEGF, NKRF, MYO1A, FMR1, CHMP2A, IL22RA1, KIF5A, CDK7, USPL1, CEBPG, LAMP5, L1CAM, ZNF222, SEL1L, TMPRSS11D, KLHL21, SH3GL3, SGPP1, DUSP14, MPZ, MAN1A1, NDUFA3, FAIM2,
CCL20, ENDOU, ATP2B3, GOLGA5, LIN37, MARCHF2, MAFF, EPS8L3, GEM, GABPB1, MTMR14, PREP, IDI1, NEDD9, RPIA, HMGCS1, RHCG, BCL11A, PCSK6, MYOM2, SPINK4, SAT1, EIF1B, YPEL5, SPRR2B,
CYP19A1, NHS, PPIB, ZNF557, GSN, IL1R2, COL17A1, CDK2AP2, CAPN9, ZNF706, ACVR1B, TGM3, XBP1, GPATCH2L, TM2D3, ITIH5, RPS14P3, TAF4B, TST, LDLR, LY9, FOXO1, SYF2, PHYHIP, CT55,
HPSE, CRYM, SPTLC2, DLK1, HSPH1, RHOH, PIGH, MAL, RPGR, RNF128, ITPKC, NEU1, OPTN, HDC, KRT2

Gene set: BRD-K47461610
